# foxa1 21151129 mcfdash7 lof human gpl10558 gse25315

Organism: Homo sapiens
Source: Enrichr library TF-LOF Expression from GEO
Set type: genes differentially expressed after knockdown, knockout, mutation or overexpression of the named gene
Resource: http://www.ncbi.nlm.nih.gov/geo/

Up-regulated or higher (1313):
A4GALT, ABCA1, ABCA12, ABCB10, ABCC2, ABCC3, ABCC5, ABHD12, ACAD10, ACAT2, ACKR2, ACOT13, ACOT4, ACOT7, ACSBG1, ACVR1, ACYP2, ADA, ADAM19, ADCY3, ADCY6, ADGRE5, ADGRG1, ADGRV1, ADIPOR2,
ADIRF, AGA, AGR2, AHCTF1, AHNAK, AKIRIN2, AKR1C2, AKR1C3, AKR1C4, ALDH1A3, ALDH3B1, ALDH4A1, ALDH6A1, ALG1L1P, ALKBH5, ALOX5, ALYREF, AMOT, ANK1, ANKMY1, ANKRD13A, ANKRD33, ANKRD35, ANLN, ANO6,
ANXA1, ANXA2, ANXA8L1, AOC1, AOX1, AP3S1, API5, APLP1, ARFGAP3, ARHGAP1, ARHGAP10, ARHGEF3, ARHGEF39, ARL1, ARL4A, ARL6IP1, ARL6IP6, ARMCX1, ARNT2, ARPC5L, ARRB1, ARSD, ASAP1, ASCL1, ASF1B,
ASPM, ASS1, ATAD2, ATF3, ATG14, ATOSA, ATOX1, ATP1A1, ATP2B4, ATP6V1B1, ATP8B2, ATRIP, ATXN1, ATXN2, AUH, AUNIP, AURKA, AURKB, B3GALNT1, B4GALNT1, B4GALT1, B4GALT5, BAD, BAG3, BARD1,
BASP1, BCCIP, BCKDHB, BCL2L11, BCL2L12, BCL9, BCOR, BGN, BHLHE40, BICDL2, BID, BIRC5, BLM, BMP4, BMS1, BNIPL, BOK, BOLA3, BORA, BORCS7, BPGM, BRCA1, BRI3, BRICD5, BTBD8,
BTG1, BTG2, BUB1, BUB3, BUD13, C11orf68, C12orf76, C19orf12, C1QTNF6, C2CD5, C4orf46, C9orf152, C9orf40, CA12, CA2, CACNA1H, CACYBP, CALB2, CALM1, CALM3, CAMK2G, CAMLG, CAPN5, CAPN9, CAPRIN1,
CAPS, CARD10, CASP4, CASP7, CAT, CAV1, CAV2, CBFB, CBLB, CBLN3, CBS, CBX5, CCDC117, CCDC121, CCDC34, CCDC74B, CCDC92, CCDC9B, CCM2L, CCN5, CCNA2, CCNB1, CCNB2, CCND1, CCND3,
CCNE1, CCNF, CCNG2, CCP110, CCT7, CD24, CD36, CD44, CD59, CD99L2, CDC20, CDC25A, CDC25C, CDC45, CDC7, CDCA2, CDCA3, CDCA4, CDCA5, CDCA7, CDCA8, CDH26, CDH3, CDK1, CDK2,
CDK20, CDK5RAP1, CDK5RAP2, CDKN2B, CDKN3, CDT1, CEACAM6, CEBPB, CENPA, CENPE, CENPH, CENPI, CENPK, CENPL, CENPM, CENPN, CENPO, CENPP, CENPS, CENPW, CEP15, CEP152, CEP41, CEP44, CEP55,
CEP78, CEP85, CGAS, CGN, CHAF1B, CHCHD4, CHDH, CHEK1, CHEK2, CHIC2, CHKB, CHMP1B, CHRNA5, CIAO1, CIAO2A, CIMIP6, CITED2, CITED4, CKAP2L, CKAP5, CKS1B, CKS2, CLBA1, CLCF1, CLCN3,
CLDN9, CLEC5A, CLIC3, CMC2, CNIH2, COBLL1, COL18A1, COL4A5, COL5A1, COMMD4, COMMD6, COPS8, COQ6, COX17, COXFA4L3, CPAP, CPEB3, CPM, CPSF4, CRABP2, CRACR2B, CRBN, CREBZF, CRIP1, CRPPA,
CS, CSE1L, CSRP2, CST6, CSTF1, CSTF3, CTNND1, CTNND2, CTPS1, CTSA, CTSC, CTSH, CUL4A, CXCR4, CXorf38, CXorf49B, CYB5B, CYB5R1, CYC1, CYP1A1, CYP1B1, CYP24A1, CYP26A1, CYP26B1, CYTH2,
DARS2, DBN1, DBNDD2, DCAF5, DCLK1, DCLRE1B, DCPH1, DCTPP1, DDIAS, DDIT3, DDIT4, DDX39A, DDX46, DDX50, DENND3, DENND4C, DEPDC1B, DEPTOR, DGCR2, DHRS2, DHRS7, DHTKD1, DHX15, DIAPH3, DLG5,
DLGAP5, DLL1, DMAC2, DMAC2L, DNA2, DNAAF1, DNAJA1, DNAJB6, DNAJB9, DNAJC12, DNAJC14, DNAJC22, DNAJC9, DNASE1L2, DNM3, DNMT1, DNMT3B, DOCK8, DOCK8-AS1, DOK7, DOP1B, DPYSL2, DSCC1, DSN1, DTYMK,
DUS2, DUT, DYNC2I2, DYNLL1, DYNLRB2, DYRK2, E2F2, E2F7, EBP, EEF1A1, EEF1D, EEIG2, EFHD1, EFHD2, EFNA1, EFNB2, EFR3B, EIF6, EIPR1, ELAPOR1, ELF3, ELF5, ELL3, ELOVL4, ELP2,
EMG1, EML3, ENC1, ENDOV, ENPP5, ENTREP1, EOLA1, EPB41L4A-AS1, EPDR1, EPHA1, EPHX1, ERCC6L, ERMARD, ERMP1, ERP27, ERRFI1, ESAM, ESPL1, ESR1, ESRP2, ESYT2, ETV5, EVL, EXO1, EXOSC2,
EXT1, EZH2, F12, FABP6, FAF2, FAM107B, FAM110B, FAM111A, FAM174B, FAM178B, FAM216A, FAM241B, FAM3C, FAM53B, FAM89B, FANCD2, FANCG, FANCI, FARS2, FASTKD1, FBP1, FBXL20, FBXO32, FBXO45, FBXO5,
FECH, FEN1, FGFR3, FGGY, FHDC1, FHL1, FIGLA, FIRRM, FLRT3, FLVCR2, FMO6P, FNBP1, FNTA, FOS, FOXM1, FOXO3, FOXO4, FOXRED1, FSD1, FTH1, FTL, FXYD4, FZD9, GAA, GABARAPL1,
GADD45A, GALT, GBA1, GCH1, GEMIN2, GGACT, GGH, GIN1, GINS2, GINS3, GINS4, GLA, GLMP, GLRX, GLRX3, GLYR1, GMNN, GNG10, GNPDA1, GNS, GOSR1, GPAT3, GPD1L, GPNMB, GPR37L1,
GPR68, GPSM2, GRN, GRPEL2, GRWD1, GSN, GSR, GSTK1, GSTO1, GTSE1, H1-0, H1-2, H2AC11, H2AC18, H2AC19, H2AC20, H2AC21, H2AC6, H2AC8, H2AX, H2AZ1, H2BC11, H2BC12, H2BC21, H2BC5,
H2BC8, H2BC9, H3-3B, H3C10, H3C11, H3C4, H3C7, H4C14, H4C3, H4C5, H4C8, HAUS7, HAUS8, HAX1, HDC, HDHD3, HEBP1, HECW2, HELLS, HEY2, HINT2, HIP1, HJURP, HK1, HLTF,
HMBS, HMGB2, HMGCL, HMGN2, HMGN4, HMMR, HMOX1, HNRNPA2B1, HNRNPAB, HNRNPD, HNRNPH1, HNRNPM, HNRNPR, HOXA5, HOXC6, HPCAL1, HPRT1, HPS5, HPYR1, HRAS, HRK, HROB, HS1BP3, HS3ST3A1, HSD3B7,
HSDL2, HSF1, HSP90AA1, HSPH1, ICAM3, ICMT, ID1, ID3, IDH1, IFNGR1, IFT122, IFT25, IFT88, IGFBP2, IGFBP3, IGFBP4, IGSF5, IL17RB, IL27RA, IL4R, ILF3, IMMP2L, IMP3, IMPA2, INCENP,
INHBB, INHBE, INTS13, INTU, IQCN, IRF2BPL, IRX3, ITGB1, ITGB1BP1, ITPKA, KANK2, KAT2B, KCNJ8, KCNK12, KCNK15, KCNMA1, KCTD15, KCTD6, KDELR3, KIAA1191, KIF11, KIF14, KIF18A, KIF1A, KIF20A,
KIF20B, KIF22, KIF23, KIF2C, KIF4A, KIF5B, KIFC1, KLF9, KLHL24, KLK11, KLK5, KLK6, KLK7, KLK8, KNSTRN, KNTC1, KPNA2, KRT13, KRT15, KRT16, KRT16P2, KRT24, LAGE3, LAMB3, LAMC1,
LAMP1, LARP6, LCMT1, LCMT2, LCN2, LEO1, LEPROT, LHFPL2, LHX2, LHX4, LIG1, LIN9, LINC00052, LINC02913, LITAF, LMBR1, LMCD1, LOC100127983, LOC200726, LOC338758, LOC401127, LOC646214, LOC728323, LOC81691, LONRF2,
LOXL4, LPXN, LRIG1, LRP8, LRR1, LRRCC1, LRSAM1, LSM2, LY6H, LYAR, LYN, LYPD1, LYPD3, LYPD6, MACROH2A2, MAD2L1, MAFG-AS1, MAGEA5P, MAGOHB, MALL, MAN1A1, MANBAL, MAP1LC3B, MAP2, MAP3K1,
MAP4K2, MAP6D1, MAPK3, MAPK9, MAPKAPK5, MAPRE1, MARCKS, MASTL, MAT2A, MATN2, MATN3, MCM10, MCM2, MCM3, MCM4, MCM5, MCM6, MCM7, MCM8, MCOLN2, MCUB, MDC1, MDP1, MED27, MED30,
MELK, MFSD1, MFSD6, MGST1, MGST3, MICA, MICB, MIR141, MIR21, MIS18BP1, MKNK2, MLKL, MMACHC, MMD, MMP9, MND1, MNS1, MNT, MOB1A, MOB4, MOCS1, MPRIP, MPZL2, MRPL51, MSI2,
MSL3, MSLN, MSMB, MT1A, MT1F, MTCL2, MTERF3, MTFP1, MTFR1, MTFR2, MTHFD1, MUC1, MUC20, MXD4, MYADM, MYH9, MYL5, MYLK, MYO19, MYO5A, MYO6, MYOF, MYPOP, MZF1, MZT1,
N4BP2L2, NADSYN1, NAGK, NAGPA, NAT1, NBL1, NBPF10, NCAPD2, NCAPG, NCAPG2, NCCRP1, NCSTN, NDC1, NDC80, NDUFA9, NEBL, NEDD1, NEDD9, NEK2, NELFB, NEMP1, NEO1, NFATC2, NFATC2IP, NFE2L1,
NFIB, NFIL3, NGDN, NHLRC2, NIBAN1, NOLC1, NOP53, NOTCH2NLA, NPEPL1, NQO1, NR1H2, NR2C2AP, NR2F6, NRCAM, NRGN, NSMCE4A, NTAQ1, NUB1, NUCKS1, NUDT1, NUDT5, NUDT9, NUP107, NUP155, NUP205,
NUP50, NUP62, NUP62CL, NUP85, NUSAP1, NXNL2, ODC1, ODF2, OGA, OGFRL1, OGT, OIP5, OR2A9P, ORC6, OSBPL10, OSBPL1A, OSBPL9, OSR2, P2RX2, PABPC4, PACSIN1, PAF1, PAGR1, PAICS, PAK2,
PANX2, PAPSS2, PAQR7, PARP1, PARP3, PARPBP, PASK, PBK, PBX1, PCBP4, PCDHB12, PCGF6, PCLAF, PCNA, PCP4, PCSK6, PDCD4, PDCD7, PDE6D, PDIA5, PDIA6, PDSS1, PDXP, PEPD, PFAS,
PFDN1, PFKFB3, PFKFB4, PHEX, PHF19, PHYKPL, PIEZO1, PIGK, PIK3CB, PIK3R1, PIK3R3, PIMREG, PINK1, PIP4K2A, PKMYT1, PKN3, PKP1, PLA2G10, PLA2G3, PLBD1, PLCB1, PLCG2, PLD3, PLK4, PLOD2,
PLPP3, PLRG1, PLXDC2, PLXNB2, PMEPA1, PMP22, PMS2P4, PNKD, POC1A, POC1B, PODXL, POLA1, POLA2, POLE2, POLE3, POLQ, POLR2D, POLR3C, POLR3K, POMT1, PON2, POP7, PPM1G, PPP1R15A, PPP1R26,
PPP1R3C, PPP1R9A, PPP2R3A, PPP2R3B, PPWD1, PRADC1, PRAG1, PRAMEF8, PRC1, PRDM13, PREX1, PRICKLE1, PRICKLE2, PRIM1, PRIM2, PRKCZ, PRNP, PROSER2, PRPS2, PRR11, PRR32, PRXL2A, PSAP, PSG4, PSMC3IP,
PSME2, PSME3, PSRC1, PTEN, PTGER2, PTGER4, PTGES, PTGR1, PTK2, PTOV1, PTPRF, PTTG1, PTTG3P, PYM1, PYROXD2, QDPR, QNG1, QPRT, RAB11FIP2, RAB15, RAB27B, RAB30, RAB37, RAB40B, RAB7B,
RAB9A, RACGAP1, RAD51AP1, RAD51C, RAD54B, RAD54L, RALGDS, RALY, RAMP1, RANBP1, RB1, RB1CC1, RBBP6, RBBP8, RBCK1, RBL1, RBL2, RBM15B, RBM47, RBMS1, RBP1, RCC1, RCE1, RCN1, RDH16,
RECQL4, REPS2, RET, RFC3, RFC4, RFC5, RFNG, RFWD3, RGS12, RGS16, RHOC, RHOD, RHPN2, RIMKLA, RIOK3, RIPPLY3, RIT1, RLN2, RMI2, RNA18S5, RNASEH2A, RNASET2, RNF13, RNF146, RNF26,
RNF38, RNLS, RNU5A-1, RPL22, RPL28, RPL34, RPL39L, RPL8, RPRD1A, RPRM, RPUSD2, RRAGD, RRM1, RRM2, RSPH1, RTKN, RTN4, RUFY1, RUMY2, RUMY4, RUSC1, S100A11, S100A4, S100A7, S100A8,
S100A9, S100P, SAC3D1, SACK1D, SACK1E, SAE1, SAMD11, SAP30, SAPCD2, SAT1, SC5D, SCARB1, SCARB2, SCARNA5, SCIN, SCML1, SCN1B, SCPEP1, SECISBP2, SEMA4C, SEMA6D, SEPTIN7P2, SERPINB8, SESN3, SFR1,
SGK1, SGK3, SGO1, SH2D3C, SH3GLB2, SH3KBP1, SHISA2, SHPK, SIK1, SIL1, SIMC1, SIVA1, SKA1, SKA2, SKA3, SKIDA1, SKP2, SLC11A2, SLC16A4, SLC22A5, SLC25A11, SLC25A15, SLC29A1, SLC2A1, SLC2A10,
SLC31A2, SLC35A3, SLC35E2B, SLC39A2, SLC39A6, SLC41A1, SLC44A1, SLC48A1, SLC66A3, SLC9A1, SLC9A6, SLFN5, SLK, SMAD6, SMC2, SMC3, SMIM14, SMS, SMYD4, SNAPC2, SNCB, SNCG, SNHG32, SNHG8, SNORA61,
SNORD125, SNORD36A, SNORD83B, SNORD89, SNRNP40, SNRPB, SNRPF, SNRPG, SOD2, SORD, SOX4, SOX7, SPAG11B, SPAG9, SPANXN1, SPATS2L, SPC25, SPDEF, SPDL1, SPNS2, SPPL2A, SPRR3, SPRY1, SPTAN1, SPTSSA,
SRPK2, SRR, SRSF2, SSPOP, ST3GAL1, ST3GAL4, ST3GAL5, STARD10, STC1, STC2, STIL, STK40, STMN1, STRA6, STX11, STX2, SULF2, SUMF1, SUMF2, SUV39H1, SYT15, SYTL4, TACC3, TAF1D, TAF5,
TAX1BP1, TBC1D31, TBL1X, TCAF2, TCHHL1, TCP1, TCP11L1, TCTN1, TEAD4, TEDC2, TENT5C, TERF1, TEX30, TFAP2A, TFDP1, TFF1, TFPI, TGFBR2, TGIF1, TGM2, TH, THAP10, THBS1, THBS3, THOC3,
THOP1, THRSP, THYN1, TIMELESS, TIPIN, TK1, TKT, TM4SF19, TM7SF2, TM9SF4, TMA7, TMC4, TMED4, TMEFF1, TMEM109, TMEM138, TMEM164, TMEM237, TMEM254, TMEM268, TMEM38B, TMEM40, TMEM43, TMEM60, TMLHE,
TMPO, TMPPE, TMT1B, TNFAIP2, TNFRSF21, TOM1, TOMM40, TOP2A, TOPBP1, TP53INP1, TPBG, TPX2, TRAIP, TRIB3, TRIM16, TRIM2, TRIM8, TRMT5, TROAP, TSC22D2, TSKU, TSPAN13, TSPAN31, TSPYL2, TTC12,
TTC13, TTC39C, TTF2, TTI2, TTK, TTL, TUBA1A, TUBA1C, TUBA3D, TUBB, TUBB4B, TUBG1, TUFT1, TXNRD1, TYMS, TYMSOS, UBA5, UBAP1, UBE2C, UBE2H, UBE2I, UBE2L3, UBE2S, UBE2T, UBL3,
UBR7, UBTD1, UCK2, UCP2, UFD1, UGCG, UGDH, UGT1A6, UGT1A7, UGT2B17, UHRF1, ULK1, UNG, UPK2, UPK3BL1, UPP1, USP11, VAT1, VAV3, VIPR1, VKORC1, VPS28, VTCN1, WASF3, WBP1,
WDR13, WDR4, WDR45, WDR54, WDR62, WDR76, WNT4, XBP1, XYLT2, YBX2, YPEL2, ZC3H18, ZC3H7A, ZC3HAV1, ZFAND5, ZFAND6, ZFP2, ZG16B, ZHX2, ZMAT3, ZNF185, ZNF207, ZNF232, ZNF275, ZNF428,
ZNF524, ZNF626, ZNF644, ZNF688, ZNF695, ZNF696, ZNF706, ZNF77, ZNHIT1, ZSWIM1, ZSWIM4, ZWILCH, ZWINT

Study: GSE25315
